Organism: Homo sapiens
Source: DSigDB
Evidence: expression signature from Connectivity Map microarrays

Down in PC3 cells (1):
- TRIB2 (tribbles pseudokinase 2)

Up in PC3 cells (4):
- ANGPTL4 (angiopoietin like 4)
- FABP4 (fatty acid binding protein 4)
- IL1B (interleukin 1 beta)
- PLIN2 (perilipin 2)

Compound: glimepiride
